CPC006 SKMEL28 6H-vorinostat-11.1
Homo sapiens, Enrichr library LINCS L1000 Chem Pert

Set type: genes differentially expressed after treatment with a drug or compound
Resource: https://clue.io/

Up-regulated or higher (111):
- ABRAXAS2 (abraxas 2, BRISC complex subunit)
- ACAT2 (acetyl-CoA acetyltransferase 2)
- ADCK2 (aarF domain containing kinase 2)
- ALDH18A1 (aldehyde dehydrogenase 18 family member A1)
- ALDH7A1 (aldehyde dehydrogenase 7 family member A1)
- AMDHD2 (amidohydrolase domain containing 2)
- ANKRD26 (ankyrin repeat domain 26)
- ANXA11 (annexin A11)
- APC (APC regulator of Wnt signaling pathway)
- APOE (apolipoprotein E)
- AQP1 (aquaporin 1 (Colton blood group))
- ARF3 (ARF GTPase 3)
- ARHGAP28 (Rho GTPase activating protein 28)
- ARHGAP33 (Rho GTPase activating protein 33)
- ARHGAP35 (Rho GTPase activating protein 35)
- ARID1A (AT-rich interaction domain 1A)
- ARL4C (ARF like GTPase 4C)
- ARL4D (ARF like GTPase 4D)
- ART1 (ADP-ribosyltransferase 1)
- ATF4 (activating transcription factor 4)
- ATP6V0A1 (ATPase H+ transporting V0 subunit a1)
- ATP7A (ATPase copper transporting alpha)
- ATXN2L (ataxin 2 like)
- AURKA (aurora kinase A)
- BAP1 (BRCA1 associated deubiquitinase 1)
- BCL2 (BCL2 apoptosis regulator)
- C11orf71 (chromosome 11 open reading frame 71)
- C6orf47 (chromosome 6 open reading frame 47)
- CALCRL (calcitonin receptor like receptor)
- CAT (catalase)
- CAV1 (caveolin 1)
- CCDC59 (coiled-coil domain containing 59)
- CCNA1 (cyclin A1)
- CD44 (CD44 molecule (IN blood group))
- CD8B (CD8 subunit beta)
- CD93 (CD93 molecule)
- CDK13 (cyclin dependent kinase 13)
- CEP83 (centrosomal protein 83)
- CGREF1 (cell growth regulator with EF-hand domain 1)
- CH25H (cholesterol 25-hydroxylase)
- CINP (cyclin dependent kinase 2 interacting protein)
- COPZ2 (coat protein complex I subunit zeta 2)
- CORO1A (coronin 1A)
- CPA2 (carboxypeptidase A2)
- CPS1 (carbamoyl-phosphate synthase 1)
- CXCL10 (C-X-C motif chemokine ligand 10)
- CXCL11 (C-X-C motif chemokine ligand 11)
- CYP2A6 (cytochrome P450 family 2 subfamily A member 6)
- CYP2A7 (cytochrome P450 family 2 subfamily A member 7)
- CYP4A11 (cytochrome P450 family 4 subfamily A member 11)
- DDAH2 (DDAH family member 2, ADMA-independent)
- DDX19A (DEAD-box helicase 19A)
- DDX52 (DExD-box helicase 52)
- DHRS12 (dehydrogenase/reductase 12)
- DHRS7 (dehydrogenase/reductase 7)
- DMAC2 (distal membrane arm assembly component 2)
- DMP1 (dentin matrix acidic phosphoprotein 1)
- DMTN (dematin actin binding protein)
- DNAH3 (dynein axonemal heavy chain 3)
- DPT (dermatopontin)
- DST (dystonin)
- E2F3 (E2F transcription factor 3)
- EN1 (engrailed homeobox 1)
- ESR1 (estrogen receptor 1)
- ETV2 (ETS variant transcription factor 2)
- EXOC7 (exocyst complex component 7)
- FBXO9 (F-box protein 9)
- FMO2 (flavin containing dimethylaniline monoxygenase 2)
- FOSL2 (FOS like 2, AP-1 transcription factor subunit)
- GATA3 (GATA binding protein 3)
- GLP2R (glucagon like peptide 2 receptor)
- GNAI3 (G protein subunit alpha i3)
- GOLGA1 (golgin A1)
- GRK6 (G protein-coupled receptor kinase 6)
- GULP1 (GULP PTB domain containing engulfment adaptor 1)
- H2AX (H2A.X variant histone)
- HFE (homeostatic iron regulator)
- HIGD1B (HIG1 hypoxia inducible domain family member 1B)
- HMOX2 (heme oxygenase 2)
- HSPH1 (heat shock protein family H (Hsp110) member 1)
- IGHM (immunoglobulin heavy constant mu)
- IKBKB (inhibitor of nuclear factor kappa B kinase subunit beta)
- IKBKE (inhibitor of nuclear factor kappa B kinase subunit epsilon)
- ISOC1 (isochorismatase domain containing 1)
- KANSL2 (KAT8 regulatory NSL complex subunit 2)
- KIR3DL1 (killer cell immunoglobulin like receptor, three Ig domains and long cytoplasmic tail 1)
- LOC100505960
- MELK (maternal embryonic leucine zipper kinase)
- NABP1 (nucleic acid binding protein 1)
- NFIB (nuclear factor I B)
- PLCB3 (phospholipase C beta 3)
- PLS1 (plastin 1)
- PMAIP1 (phorbol-12-myristate-13-acetate-induced protein 1)
- PPIG (peptidylprolyl isomerase G)
- PRCP (prolylcarboxypeptidase)
- PSMD9 (proteasome 26S subunit, non-ATPase 9)
- PTK2B (protein tyrosine kinase 2 beta)
- RAB11B (RAB11B, member RAS oncogene family)
- RAB3GAP2 (RAB3 GTPase activating non-catalytic protein subunit 2)
- RSU1 (Ras suppressor protein 1)
- SYK (spleen associated tyrosine kinase)
- TCP10L3 (t-complex 10 like 3 (pseudogene))
- TNS2 (tensin 2)
- UTP14A (UTP14A small subunit processome component)
- VAPB (VAMP associated protein B and C)
- VWA7 (von Willebrand factor A domain containing 7)
- ZNF586 (zinc finger protein 586)
- ZNF593 (zinc finger protein 593)
- ZNF821 (zinc finger protein 821)
- ZNF862 (zinc finger protein 862)
- ZNF91 (zinc finger protein 91)

Down-regulated or lower (85):
ABHD2, ACSBG1, ADRA1A, AGER, AKR7A3, AKT3, ALX3, AP1M2, APC2, ARHGAP25, ARHGEF17, ASXL2, ATP2C1, ATP5MG, AURKA, B4GALT7, BAG3, BAHCC1, BAZ2A, BBIP1, BBS4, BPHL, CAMK2B, CASP3, CCHCR1,
CCL17, CDC42EP4, CDK10, CDK5RAP3, CHP2, CMKLR1, COLGALT2, COPZ1, CRYBB1, DAXX, DDX31, DHRS9, DMAC2L, DNAI2, DNASE1L1, DTX3, ECEL1, EHD2, EIF3K, EIF3M, EPHA3, EYA2, FAM120A, FBLN2, GAS2,
GJD2, GMDS, GNPAT, GUF1, HLA-DRA, HNRNPH2, HUS1, IGHM, IL16, INF2, ING1, IRF1, KBTBD2, KCNA6, KCNK5, LINC00574, LINC01565, LYRM1, NALF2, NUDT21, OR10J1, PAH, PCM1, RFX5, RNMT,
SMNDC1, STAT5B, STK39, SUV39H1, TBP, TCERG1, TFEB, TIAM1, TMEM258, ZNF148
